Set: Lopinavir_HepG2/C3A
Species: Homo sapiens
Database: Harmonizome dataset Tahoe Therapeutics Tahoe 100M Perturbation Atlas
Description: Lopinavir perturbation in HepG2/C3A cell line (Tahoe Therapeutics)
Set type: drug perturbation
Association: gene-drug perturbation associations by differential expression of gene following drug perturbation
Measurement: gene expression by RNA-seq

Increased expression (100):
- TPT1 (tumor protein, translationally-controlled 1)
- FN1 (fibronectin 1)
- GPC3 (glypican 3)
- ASPH (aspartate beta-hydroxylase)
- DSPP (dentin sialophosphoprotein)
- ENO1 (enolase 1)
- SPTBN1 (spectrin beta, non-erythrocytic 1)
- ERRFI1 (ERBB receptor feedback inhibitor 1)
- VCL (vinculin)
- TM4SF1 (transmembrane 4 L six family member 1)
- PLCB1 (phospholipase C beta 1)
- AKAP12 (A-kinase anchoring protein 12)
- RPS24 (ribosomal protein S24)
- KDM3A (lysine demethylase 3A)
- FAM107B (family with sequence similarity 107 member B)
- TMSB10 (thymosin beta 10)
- RPL11 (ribosomal protein L11)
- SDC4 (syndecan 4)
- PTTG1IP (PTTG1 interacting protein)
- ACSL4 (acyl-CoA synthetase long chain family member 4)
- APOB (apolipoprotein B)
- MYL12A (myosin light chain 12A)
- IRF2BP2 (interferon regulatory factor 2 binding protein 2)
- RPL26 (ribosomal protein L26)
- ATP1B1 (ATPase Na+/K+ transporting subunit beta 1)
- ITGB1 (integrin subunit beta 1)
- MYH9 (myosin heavy chain 9)
- PTPRF (protein tyrosine phosphatase receptor type F)
- SORL1 (sortilin related receptor 1)
- SAMD4A (sterile alpha motif domain containing 4A)
- RSL1D1 (ribosomal L1 domain containing 1)
- H1-0 (H1.0 linker histone)
- GPAM (glycerol-3-phosphate acyltransferase, mitochondrial)
- CALM2 (calmodulin 2)
- ACTG1 (actin gamma 1)
- ITGA2 (integrin subunit alpha 2)
- PLOD2 (procollagen-lysine,2-oxoglutarate 5-dioxygenase 2)
- LDHA (lactate dehydrogenase A)
- HSPA5 (heat shock protein family A (Hsp70) member 5)
- SPSB1 (splA/ryanodine receptor domain and SOCS box containing 1)
- DDX5 (DEAD-box helicase 5)
- EXT1 (exostosin glycosyltransferase 1)
- STK17A (serine/threonine kinase 17a)
- NAP1L1 (nucleosome assembly protein 1 like 1)
- DSCAM (DS cell adhesion molecule)
- TFPI (tissue factor pathway inhibitor)
- AHNAK (AHNAK nucleoprotein)
- LAMA4 (laminin subunit alpha 4)
- SERINC1 (serine incorporator 1)
- BZW1 (basic leucine zipper and W2 domains 1)
- EIF1 (eukaryotic translation initiation factor 1)
- RPS8 (ribosomal protein S8)
- MAPK13 (mitogen-activated protein kinase 13)
- RPS27A (ribosomal protein S27a)
- NACA (nascent polypeptide associated complex subunit alpha)
- GRB10 (growth factor receptor bound protein 10)
- KRT23 (keratin 23)
- CP (ceruloplasmin)
- ARHGAP5 (Rho GTPase activating protein 5)
- RPL4 (ribosomal protein L4)
- DHRS3 (dehydrogenase/reductase 3)
- HDLBP (high density lipoprotein binding protein)
- ST13 (ST13 Hsp70 interacting protein)
- STAU1 (staufen double-stranded RNA binding protein 1)
- KIF21A (kinesin family member 21A)
- PGK1 (phosphoglycerate kinase 1)
- SLC16A3 (solute carrier family 16 member 3)
- NPM1 (nucleophosmin 1)
- JAK1 (Janus kinase 1)
- CEBPD (CCAAT enhancer binding protein delta)
- KRT18 (keratin 18)
- ANKLE2 (ankyrin repeat and LEM domain containing 2)
- NPR2 (natriuretic peptide receptor 2)
- WAPL (WAPL cohesin release factor)
- RAB3B (RAB3B, member RAS oncogene family)
- APOA2 (apolipoprotein A2)
- MIDN (midnolin)
- TMEM263 (transmembrane protein 263)
- RPS21 (ribosomal protein S21)
- ARHGAP9 (Rho GTPase activating protein 9)
- IFIH1 (interferon induced with helicase C domain 1)
- RPLP0 (ribosomal protein lateral stalk subunit P0)
- ARL5A (ARF like GTPase 5A)
- HMGA1 (high mobility group AT-hook 1)
- EEF1B2 (eukaryotic translation elongation factor 1 beta 2)
- PTCHD4 (patched domain containing 4)
- SLC9A1 (solute carrier family 9 member A1)
- MTSS1 (MTSS I-BAR domain containing 1)
- RPL12 (ribosomal protein L12)
- CLIC1 (CLIC family member 1)
- EIF4A1 (eukaryotic translation initiation factor 4A1)
- SCD (stearoyl-CoA desaturase)
- DSG2 (desmoglein 2)
- ENPP1 (ectonucleotide pyrophosphatase/phosphodiesterase 1)
- PLEC (plectin)
- GLIPR1 (GLI pathogenesis related 1)
- OSBPL3 (oxysterol binding protein like 3)
- IFRD1 (interferon related developmental regulator 1)
- RPL38 (ribosomal protein L38)
- COTL1 (coactosin like F-actin binding protein 1)

Decreased expression (100):
IGF2 SERPINA1 C3 SERPINE1 SERPINA3 IGFBP1 FNDC3B PABPC1 TIMP1 ROBO1 RPS6 PCBP2 MAML2 FBF1 DNAH17 P4HB VMP1 VEGFA GK ADAM9 CCL20 PARD3 CPE RBPJ KTN1
SOS1 EIF2AK2 AHSG CAMK2N1 PDIA3 JMJD1C KCMF1 YAP1 CCNL1 TRAM1 RNF19A MLLT10 SESTD1 PKM ASH1L COL27A1 PTBP3 RNF213 ZNF638 SNX9 FARP1 EML4 RBM39 STAT1 BMPR2
FTH1 ITGAV UBA6 BPTF CDH2 MYO1B MBNL1 ZNF207 CYB5R3 HIVEP2 PDPK1 SRPK1 BBX RBM25 MATN3 PCM1 TNS3 NHSL1 ACYP2 ID2 DIP2B TPM1 HNRNPU PHLDA1 TCF7L2
PSME4 ACSL3 TBL1XR1 WWTR1 SETD5 GMDS USP34 ITPR2 RICTOR BAIAP2L1 N4BP2L2 PTPN12 PNPT1 NEDD9 PRAG1 ATP10A WDR43 MAP4K4 SRPK2 FBXO42 TJP1 EIF5 FABP1 DTNA RERE
